Set: CPC014 MCF7 24H-s2001-10.0
Species: Homo sapiens
Database: Enrichr library LINCS L1000 Chem Pert
Set type: genes differentially expressed after treatment with a drug or compound
Resource: https://clue.io/

Up-regulated or higher (128):
- AAGAB (alpha and gamma adaptin binding protein)
- AASS (aminoadipate-semialdehyde synthase)
- ACAA2 (acetyl-CoA acyltransferase 2)
- ADAMTS8 (ADAM metallopeptidase with thrombospondin type 1 motif 8)
- ADH5 (alcohol dehydrogenase 5 (class III), chi polypeptide)
- APEH (acylaminoacyl-peptide hydrolase)
- ARHGAP19 (Rho GTPase activating protein 19)
- ARHGAP22 (Rho GTPase activating protein 22)
- ARID4B (AT-rich interaction domain 4B)
- ARMC6 (armadillo repeat containing 6)
- ATN1 (atrophin 1)
- ATP6V0E1 (ATPase H+ transporting V0 subunit e1)
- CCKBR (cholecystokinin B receptor)
- CCND2 (cyclin D2)
- CEP68 (centrosomal protein 68)
- CFAP68 (cilia and flagella associated protein 68)
- CLCNKB (chloride voltage-gated channel Kb)
- CMPK1 (cytidine/uridine monophosphate kinase 1)
- COCH (cochlin)
- COPS7B (COP9 signalosome subunit 7B)
- COPZ1 (coat protein complex I subunit zeta 1)
- CTNNAL1 (catenin alpha like 1)
- CXCR5 (C-X-C motif chemokine receptor 5)
- CYP2A7P1 (cytochrome P450 family 2 subfamily A member 7 pseudogene 1)
- DKFZP434A062 (uncharacterized LOC26102)
- DNMT1 (DNA methyltransferase 1)
- DPF2 (double PHD fingers 2)
- DPYSL4 (dihydropyrimidinase like 4)
- DTNA (dystrobrevin alpha)
- DTX2 (deltex E3 ubiquitin ligase 2)
- ENSA (endosulfine alpha)
- FAM234B (family with sequence similarity 234 member B)
- FGA (fibrinogen alpha chain)
- FOXG1 (forkhead box G1)
- FOXM1 (forkhead box M1)
- GABPB1 (GA binding protein transcription factor subunit beta 1)
- H2BC8 (H2B clustered histone 8)
- HACL2 (2-hydroxyacyl-CoA lyase 2)
- HAVCR1 (hepatitis A virus cellular receptor 1)
- HEXB (hexosaminidase subunit beta)
- HNRNPA3 (heterogeneous nuclear ribonucleoprotein A3)
- HTR3A (5-hydroxytryptamine receptor 3A)
- HUNK (hormonally up-regulated Neu-associated kinase)
- HUS1 (HUS1 checkpoint clamp component)
- IBTK (inhibitor of Bruton tyrosine kinase)
- IDH3A (isocitrate dehydrogenase (NAD(+)) 3 catalytic subunit alpha)
- IDH3G (isocitrate dehydrogenase (NAD(+)) 3 non-catalytic subunit gamma)
- IFNA14 (interferon alpha 14)
- IFNW1 (interferon omega 1)
- IGF1R (insulin like growth factor 1 receptor)
- IL16 (interleukin 16)
- IMPG1 (interphotoreceptor matrix proteoglycan 1)
- INF2 (inverted formin 2)
- IQCH (IQ motif containing H)
- IQGAP1 (IQ motif containing GTPase activating protein 1)
- ITCH (itchy E3 ubiquitin protein ligase)
- ITGA2B (integrin subunit alpha 2b)
- ITGA4 (integrin subunit alpha 4)
- ITGB1BP1 (integrin subunit beta 1 binding protein 1)
- ITGBL1 (integrin subunit beta like 1)
- ITPR1 (inositol 1,4,5-trisphosphate receptor type 1)
- L1CAM (L1 cell adhesion molecule)
- LAMP2 (lysosome associated membrane protein 2)
- LDLRAP1 (low density lipoprotein receptor adaptor protein 1)
- LOC145678
- MAPRE3 (microtubule associated protein RP/EB family member 3)
- MIA2 (MIA SH3 domain ER export factor 2)
- MPP3 (MAGUK p55 scaffold protein 3)
- MSX1 (msh homeobox 1)
- MVB12B (multivesicular body subunit 12B)
- MYO1F (myosin IF)
- NOP14-AS1 (NOP14 antisense RNA 1)
- NOS2 (nitric oxide synthase 2)
- NPAS2 (neuronal PAS domain protein 2)
- NPHS1 (NPHS1 adhesion molecule, nephrin)
- NR4A1 (nuclear receptor subfamily 4 group A member 1)
- NRIP3 (nuclear receptor interacting protein 3)
- NRXN2 (neurexin 2)
- OGFOD1 (2-oxoglutarate and iron dependent oxygenase domain containing 1)
- OSBPL7 (oxysterol binding protein like 7)
- OTOF (otoferlin)
- P2RY14 (purinergic receptor P2Y14)
- P2RY2 (purinergic receptor P2Y2)
- PCMT1 (protein-L-isoaspartate (D-aspartate) O-methyltransferase)
- PGAM1 (phosphoglycerate mutase 1)
- PGGT1B (protein geranylgeranyltransferase type I subunit beta)
- PLPBP (pyridoxal phosphate binding protein)
- POU5F1B (POU class 5 homeobox 1B)
- PPFIBP2 (PPFIB scaffold protein 2)
- PPIA (peptidylprolyl isomerase A)
- PPID (peptidylprolyl isomerase D)
- PPP2R3B (protein phosphatase 2 regulatory subunit B''beta)
- PPP2R5D (protein phosphatase 2 regulatory subunit B'delta)
- PRKG1 (protein kinase cGMP-dependent 1)
- PRPF18 (pre-mRNA processing factor 18)
- PRR14 (proline rich 14)
- PRR5 (proline rich 5)
- PSG1 (pregnancy specific beta-1-glycoprotein 1)
- PUF60 (poly(U) binding splicing factor 60)
- PWP1 (PWP1 homolog, endonuclein)
- RBCK1 (RANBP2-type and C3HC4-type zinc finger containing 1)
- RTN3 (reticulon 3)
- SERPINA6 (serpin family A member 6)
- SNHG20 (small nucleolar RNA host gene 20)
- SULT1E1 (sulfotransferase family 1E member 1)
- SYNRG (synergin gamma)
- SYT11 (synaptotagmin 11)
- TAF6 (TATA-box binding protein associated factor 6)
- TALDO1 (transaldolase 1)
- TANC2 (tetratricopeptide repeat, ankyrin repeat and coiled-coil containing 2)
- TAPBPL (TAP binding protein like)
- TBC1D1 (TBC1 domain family member 1)
- TCF20 (transcription factor 20)
- TDRD3 (tudor domain containing 3)
- TLE6 (TLE family member 6, subcortical maternal complex member)
- TNFAIP8 (TNF alpha induced protein 8)
- VIPAS39 (VPS33B interacting protein, apical-basolateral polarity regulator, spe-39 homolog)
- XBP1 (X-box binding protein 1)
- XK (X-linked Kx blood group antigen, Kell and VPS13A binding protein)
- ZFAND5 (zinc finger AN1-type containing 5)
- ZNF329 (zinc finger protein 329)
- ZNF492 (zinc finger protein 492)
- ZNF629 (zinc finger protein 629)
- ZNF783 (zinc finger protein 783)
- ZNF787 (zinc finger protein 787)
- ZNHIT3 (zinc finger HIT-type containing 3)
- ZNHIT6 (zinc finger HIT-type containing 6)
- ZXDB (zinc finger X-linked duplicated B)

Down-regulated or lower (75):
QTMAN, HPRT1, EHD1, CASP2, ASIC2, ASGR2, CEP135, SLC25A16, EEF1D, DPYD, DPM2, ETHE1, CAPRIN2, FEZ2, BTC, ATAT1, ELK4, DIAPH2-AS1, ABHD4, FBXW7, ARHGAP35, COBLL1, GATA4, EFCAB14, HHEX,
DPY19L2P2, GPATCH8, ARRB2, NOP14-AS1, ELAVL1, CEP83, BLCAP, ARTN, PLEKHJ1, RAB27A, SPAG7, EGR4, CHMP6, HLF, FGFR2, ACTC1, CDK2, TFDP1, ESRRA, AKR1C1, FN1, DSP, DNAH17, APOC4, ACTG1,
CHD3, HLTF, ARHGAP25, PPIL2, PTGS1, TMEM258, DSCR4, DNPH1, AMZ2, DNAJC4, KNOP1, COL8A1, DHRS2, PVRIG, ACTB, CIB2, ERG, ST3GAL5, PRB1, PSMC6, PUM2, AKAP8, HADHB, ARL4C, ABCF3
